Organism: Homo sapiens
Source: CM4AI KOLF21J CRISPRi Gene Perturbation Atlas, Harmonizome

Up-regulated genes (285):
LMX1A, TIMM8B, IGIP, LAPTM5, CFAP276, ZPBP, TMEM72, RTL9, AMER3, WIF1, PPP1R3A, DEFB131B, AMMECR1L, CLEC18A, PLCH2, SCRT1, DMBX1, PCDHB13, STAB2, GSTM2, IFNE, IL21R, SHOX2, MRAP2, GDF10,
H2AC14, ACKR2, TCAP, DUOXA1, FOXE3, MAPK8IP2, CSDC2, HPR, GOLGA6L2, TREH, EPHB3, KCNJ1, TMEM238L, DNASE1L2, BMP3, SLC16A11, NDST4, LY6L, TNFAIP6, SPACA5, RAB44, FCRLB, ZNF286A, CBX5, HPSE2,
CRACDL, TMEM132E, KCNQ5, DGCR6, KCNK7, TMEM88, ARSH, CCR6, ATL3, GRID2IP, RCAN3, PRODH2, ISM2, CLEC14A, IRAG2, CCDC187, SPDEF, AMD1, RD3, RSBN1, ARMH1, PCDH11X, CADPS2, KLK14, SRP72,
AMOTL1, PRRT1B, CAVIN3, OR2AT4, ALDH1L1, KLK5, KNG1, MIER3, NXPH4, TGM3, MIPEP, SMPDL3A, SLC8A1, CD8A, SERINC4, OXT, WNT2, DIS3L2, HAND2, HSPA1L, ABCG4, MAP3K19, EZHIP, SMYD1, ZNF704,
WNT10B, IFT43, RPEL1, SIX6, LTB, NYX, TUBB8, NPHS2, NOTUM, PGBDF, GALR3, MPL, CLEC3A, MPIG6B, HMX1, CARD16, NPY2R, GABRA2, PRRT1, ADH1C, SPINK6, STIM1, FBXO9, ZNF670, VSIG8,
GTF2H4, RORC, GGN, MAJIN, TCP11L2, UXS1, PADI1, SLC10A4, HOXB7, CFI, MYF6, C1orf202, CXorf58, NPAS3, MAP2, FOXO6, PCDH10, FICD, ESPN, LRRIQ4, BSND, PKIG, CD28, CXCL16, GPRC5D,
VWA7, LRG1, CAMK2A, SFMBT2, LYPD5, CPAP, NUTM2D, TMEM213, TMEM271, DENND1C, LRRC74B, DQX1, NLRP14, CTDNEP1, TP53AIP1, KLRF1, PBOV1, MOBP, NPAP1, DEMA1, ULBP1, NMUR2, GATA2, IRF7, INSL6,
ENDOD1, CACNG1, PITX3, TRIM7, PGLYRP2, DLX1, ERMN, ZNF503, PEAK3, DNAI3, ADH7, ECE1, GNG5B, WFDC8, GOLGA6B, CCN3, TMEM31, CLDN20, MAGEA12, IL9R, GNG8, CAPSL, CILP2, LRRC74A, SPTBN4,
TNFSF15, CTDP1, HNF1B, C1orf141, MYMK, MAL, FLOT1, NHS, SSMEM1, CPE, NRG2, HHIPL2, GGT6, CEBPA, TMEM71, DNAAF1, SLC22A14, SLC39A12, SHISA8, S100A2, ISL2, UMODL1, SLITRK1, BAIAP2L2, FAM135B,
GRK1, SLITRK6, CCL19, FAM216B, SERPINB3, CD34, ST6GALNAC5, DDX53, NKX6-3, SLPI, ATP10A, ANGPTL5, VGLL3, FAM151A, DKK1, FRMPD1, CRYAA, OR8D4, NLRP13, ATP11A, ZNF662, RNLS, SMIM23, STPG3, SKOR2,
PCDHA2, CD226, ARL15, COX4I2, SOX18, LOC124904411, HBZ, ALX3, ADAM18, RIPK1, TMEM132C, SLC25A45, TMC3, TRPC5OS, NKPD1, ADAM20, ELOVL3, MAPK11, HLF, BRICD5, GDF7, BAIAP3, RAD51AP2, LITAF, RAMP3,
CDKN2A, GNAI1, DLX3, CACNB4, PIK3IP1, TRAPPC14, CACNA1C, PPP1R3G, CEP72, SLCO1C1

Silenced gene: PKNOX2
